CPC005 A375 24H-dubinidine-10.0
Homo sapiens, Enrichr library LINCS L1000 Chem Pert

Set type: genes differentially expressed after treatment with a drug or compound
Resource: https://clue.io/

Up-regulated or higher (109):
EXOSC4, LGR4, SIGLEC8, CCDC69, ACD, PDGFRA, LOC440792, SPICE1, RREB1, HUS1, ITSN1, NRXN2, DEFB1, PLSCR2, PTMA, NUDT7, ADRA1A, RFX1, CPA1, SERPINB13, RNF167, FOXM1, EPHX2, SPINK2, TAPBPL,
ZXDC, NPEPL1, HUNK, WSB2, IGHMBP2, YME1L1, ABCB6, DNMT1, LMF2, REEP4, MKNK1, ITGB1BP1, KBTBD11, RELB, STK39, FSD1, HSPA13, PSG1, CPA2, NQO2, PTBP2, POGLUT2, SQLE, CYP2E1, ITIH4,
CCND2, PRX, KCNJ5, ADAP1, CAPZA2, ABI2, DKC1, IFNA14, IQSEC3, IER3, SOD2, CAST, KDM3A, KBTBD2, MLEC, IMPG1, CTNNAL1, APOF, NPR1, SRC, ASB4, LGALS8, IFT122, ITGA7, COX7C,
PLA2G2E, CXCL2, TAFAZZIN, EGFR, ANK1, SFRP1, JAG2, DKK3, AKR1C1, CDK7, ATP1B1, ITGB3, MPP3, SOS2, CMAS, ITGA4, PPP1R14B, FERMT2, TXNRD1, IGHM, RFPL2, SOX11, LOC440434, MARS1, RPA1,
DYNLT3, ZXDB, KLHL27, PKLR, RPL18, PCBD1, EDA2R, GFUS, RBKS

Down-regulated or lower (84):
BAHD1, ARID1A, CES2, CIB2, DCHS2, ALDOAP2, CBL, ZNHIT6, ZNF79, CLPP, ZSCAN12, C1orf54, AFF1, BEX4, GPATCH8, PNLIPRP2, ATP6V1F, EPS15L1, B9D2, ARPC4, HSD17B12, MPIG6B, RASGRF1, FGFR2, DTX3,
IGFBP1, NR2F6, ZNF862, ABCF3, APEH, ERG, CPS1, AKR1C1, ADGRB1, PDIA6, VPS28, ZPBP, ARPP19, ERBIN, CLDN7, GRK6, ARHGAP35, EVA1B, CDK1, CIDEB, ZNF783, TOR1A, DNAAF2, TBC1D31, GNAO1,
FDPS, CGREF1, ADSS2, CALD1, ABHD5, ADRB2, PTGS1, ATAD2, CHRNB1, IGFBP2, GOLGB1, GLUD2, ST3GAL5, LILRB3, VGLL4, WDR26, CPS1-IT1, ARHGAP25, BPESC1, DDR2, ST3GAL6, GFPT1, PLXND1, NTRK2, TACC2,
MELK, EDNRB, PMPCA, ADCY2, CASP2, ZNHIT2, ITGB3, ADA2, ATXN7L1
